Gene list: LJP009 A549 24H-PD-0325901-3.33
Species: Homo sapiens
Database: Enrichr library LINCS L1000 Chem Pert
Set type: genes differentially expressed after treatment with a drug or compound
Resource: https://clue.io/

Up-regulated or higher (59):
ABHD4, AKR1C1, AKR1C2, ANXA4, ATF3, ATP2B4, C3, CAT, CFB, COL4A1, COL4A2, DEPTOR, DNAJB2, DUSP1, EFNA1, FADS3, FOSB, FOSL2, GADD45B, GDPD5, GLS, HLA-B, HLA-F, HMOX1, IGFBP7,
IRF6, JUN, KIFAP3, KRT15, LAMA3, LOX, LY75, MICAL1, MTSS1, MVP, MYO6, NDRG1, NFIL3, NUPR1, OBSL1, PBXIP1, PERP, PXDN, SAT1, SCD, SELENOP, SERPINE1, SPATA20, SPINK2, SULT1A1,
SYNGR3, TAP1, TMT1A, TNS3, TRAM2, TSKU, VAT1, VLDLR, YPEL5

Down-regulated or lower (60):
- ARL4C (ARF like GTPase 4C)
- ASNS (asparagine synthetase (glutamine-hydrolyzing))
- AURKB (aurora kinase B)
- BIRC5 (baculoviral IAP repeat containing 5)
- C5 (complement C5)
- CCL2 (C-C motif chemokine ligand 2)
- CCNB1 (cyclin B1)
- CCND1 (cyclin D1)
- CDC25A (cell division cycle 25A)
- CDC6 (cell division cycle 6)
- CHI3L1 (chitinase 3 like 1)
- CTNNAL1 (catenin alpha like 1)
- CXCL5 (C-X-C motif chemokine ligand 5)
- DBF4 (DBF4-CDC7 kinase regulatory subunit)
- DKK1 (dickkopf Wnt signaling pathway inhibitor 1)
- DUSP4 (dual specificity phosphatase 4)
- DUSP6 (dual specificity phosphatase 6)
- ECT2 (epithelial cell transforming 2)
- EDNRB (endothelin receptor type B)
- EIF4EBP1 (eukaryotic translation initiation factor 4E binding protein 1)
- ETV5 (ETS variant transcription factor 5)
- FOSL1 (FOS like 1, AP-1 transcription factor subunit)
- GINS2 (GINS complex subunit 2)
- GRWD1 (glutamate rich WD repeat containing 1)
- HAL (histidine ammonia-lyase)
- HES1 (hes family bHLH transcription factor 1)
- HMGA2 (high mobility group AT-hook 2)
- ID1 (inhibitor of DNA binding 1)
- ID2 (inhibitor of DNA binding 2)
- IER3 (immediate early response 3)
- IL13RA2 (interleukin 13 receptor subunit alpha 2)
- IL1R2 (interleukin 1 receptor type 2)
- ITM2A (integral membrane protein 2A)
- KCTD12 (potassium channel tetramerization domain containing 12)
- KIF18B (kinesin family member 18B)
- MCM3 (minichromosome maintenance complex component 3)
- MYBL2 (MYB proto-oncogene like 2)
- NCAPG (non-SMC condensin I complex subunit G)
- NR2F1 (nuclear receptor subfamily 2 group F member 1)
- ORC6 (origin recognition complex subunit 6)
- PDE4B (phosphodiesterase 4B)
- PHLDA1 (pleckstrin homology like domain family A member 1)
- PKIA (cAMP-dependent protein kinase inhibitor alpha)
- POLE2 (DNA polymerase epsilon 2, accessory subunit)
- PRIM1 (DNA primase subunit 1)
- PTPN12 (protein tyrosine phosphatase non-receptor type 12)
- RAP1GAP (RAP1 GTPase activating protein)
- RFC2 (replication factor C subunit 2)
- RFC3 (replication factor C subunit 3)
- RGS2 (regulator of G protein signaling 2)
- RRM2 (ribonucleotide reductase regulatory subunit M2)
- SHCBP1 (SHC binding and spindle associated 1)
- SOX9 (SRY-box transcription factor 9)
- SPC25 (SPC25 component of NDC80 kinetochore complex)
- SPRY2 (sprouty RTK signaling antagonist 2)
- ST3GAL5 (ST3 beta-galactoside alpha-2,3-sialyltransferase 5)
- TSPAN8 (tetraspanin 8)
- UBE2C (ubiquitin conjugating enzyme E2 C)
- UBE2S (ubiquitin conjugating enzyme E2 S)
- ZDHHC6 (zDHHC palmitoyltransferase 6)
